Set: Fosl1 KO mouse GSE43695 sample 2303
Species: Mus musculus
Database: Enrichr library Gene Perturbations from GEO
Study: GSE43695
Set type: genes differentially expressed after knockdown, knockout, mutation or overexpression of the named gene
Resource: http://www.ncbi.nlm.nih.gov/geo/

Up-regulated or higher (288):
1700091H14Rik, 4930578G10Rik, 5830417I10Rik, A2m, Adam12, Adamdec1, Adgre4, Agr3, Alox12, Alyreffm10, Amy2a4, Amy2a5, Ang, Aoc1l3, Apoc2, Apoc4, Asah1, Asprv1, Azgp1, B3gnt3, B930036N10Rik, BC018473, BC049692, BC061237, Btbd35f12,
Btbd35f2, Btbd35f5, Ccbe1, Cd244a, Cd300e, Cd300ld, Cd300lg, Ceacam10, Chil3, Chst4, Cldn34c1, Clec4e, Cnga2, Cntn1, Col4a6, Crnde, Cstdc4, Cyp26b1, Cyp4f18, Defa22, Defa32, Defa35, Defa38, Drc12, Fabp7,
Fas, Fmo3, Fn1, Fos, Gdpd2, Glp1r, Gm10375, Gm10409, Gm10670, Gm14632, Gm14819, Gm15085, Gm2042, Gm20747, Gm20806, Gm20809, Gm20815, Gm20831, Gm20852, Gm20854, Gm20865, Gm20917, Gm21953, Gm2897, Gm3002,
Gm3020, Gm3173, Gm3373, Gm3579, Gm3636, Gm3667, Gm3696, Gm3892, Gm3893, Gm4567, Gm4956, Gm5891, Gm8050, GMCL1L, Gp9, Gpc2, Gpnmb, Gria1, Gzmk, H2-Eb2, Hdac9, Htr2a, Ifi213, Ifitm6, IL1F9,
Il1r2, Inhbb, Itga9, Krtap10-4, Krtap20-2, Krtap4-25, Krtap5-3, Krtap5-5, Lcn8, LOC100038947, LOC100048884, Lpar2, Map3k6, Mela, Meox2, Mir150, Mir195a, Mir301b, Mir679, Mir680-1, Mir680-2, Mrgpra2a, Mup2, Mup6, Mup7,
Myo15b, Myrip, Ngp, Nptx1, Nxpe2, Nxpe4, OLFR64, Or10ak11, Or10ak12, Or10ak16, Or10ak9, Or10g1, Or10h1, Or12e13, Or13a24, Or13a26, Or14a259, Or14j5, Or14j6, Or1ad6, Or1o2, Or1p1, Or2a25, Or2ag1b, Or2ag2,
Or2ak4, Or2l5, Or2t49, Or2y11, Or2y1g, Or4c11b, Or4k36, Or51a25, Or51af1, Or51f2, Or51s1, Or51v8, Or52e19, Or52j3, Or52s6, Or52u1, Or5ac21, Or5b12b, Or5d14, Or5d44, Or5k1b, Or5p55, Or5p63, Or6c204, Or6c8,
Or6k2, Or6z6, Or8d1, Or8g23, Or8g35, Or8k24, Or8u8, Or9g20, Or9m2, Pate11, Plat, Plcxd3, Potefam3a, Ppbp, Ppp1r3e, Pramel39-ps, Pramel52-ps, Prmt8, Pttg1, Rab6b, Rbmy, Rbp1, Rpl10l, Rpl22, Rpl26,
Rsl1, Rspo3, S100a8, S100a9, Sctr, Semg1, Serpina3m, Serpinb10, Siglece, Slc11a1, Mup1, Slc6a2, Slc6a20a, Smpdl3b, Snora73b, Snord115, Snord118, Sox11, Spag11b, Speer1m, Speer3, Speer4d, Speer8-ps1, Ssty2, Sva,
Svs3b, Svs4, Svs5, Svs6, Taar3, Tas2r135, Tas2r143, Tbata, Tcea3, Tcf21, Tmeff2, Trav12-2, Trem1, Trem3, Treml4, Tubb1, Unc5a, Vegfc, Vmn1r-ps79, Vmn1r100, Vmn1r107, Vmn1r114, Vmn1r132, Vmn1r139, Vmn1r142,
Vmn1r143, Vmn1r148, Vmn1r149, Vmn1r151, Vmn1r152, Vmn1r155, Vmn1r157, Vmn1r158, Vmn1r179, Vmn1r191, Vmn1r196, Vmn1r204, Vmn1r213, Vmn1r223, Vmn1r246, Vmn1r75, Vmn1r93, Vmn2r14, Vmn2r19, Vmn2r29, Vmn2r30, Vmn2r33, Vmn2r34, Vmn2r35, Vmn2r42,
Vmn2r43, Vmn2r48, Vmn2r51, Vmn2r84, Vmn2r85, Vmn2r86, Vmn2r87, Vmn2r93, Vmn2r96, Vmn2r99, Vwf, Wfdc10, Zbtb16

Down-regulated or lower (312):
1700048O20Rik, 2410024N13Rik, AB010352, Abca17, Abhd1, Ccr9, Adam23, Adck1, Adgrg2, Adgrg5, Adipoq, Agr2, Aif1, Akr1c19, Alkal1, Alox15, Alpl, Ankrd55, Ap5m1, Apod, Apol7c, Arhgap40, Arxes1, Aspn, Atp10d,
Atp13a4, Atp6v0e2, Atp8b1, AU018091, B3galt2, Baiap2l1, BC023105, Bckdhb, Bcl2a1c, Bdkrb1, Bdkrb2, Bhlha15, Bmp4, C1qb, C1rb, C1s2, C3ar1, C6, Ca3, Ccdc85a, Ccl11, Ccl12, Ccl28, Ccl8, Ccr1,
Ccr8, Cd200r1, Cd200r4, Cd209a, Cd209d, Cd3g, Cd4, Cd59a, Cd59b, Cd79a, Cd86, Cfd, Chl1, Chrdl1, Chst2, Cidec, Clca1, CLCA4, Cldn1, Clec10a, Clec9a, Clmp, Clstn2, Cmah, Ccr4,
Ctse, Cuedc1, Cxcl13, Cpn1, Cyp1a1, Cyp2a22, Cyp2a5, Cyp2e1, Cyp7b1, Cytl1, Dbp, Derl3, Dglucy, Dnah8, Dnase1l3, Ecm2, Edil3, Elovl6, Erdr1x, F630111L10Rik, Fabp4, Fam3d, Fbp1, Fbp2, Fcer2a,
Flt3, Folr2, G530011O06Rik, Gatm, Gbp11, Gbp2b, Gbp4, Gbp6, Gcsam, Gfra2, Gm10509, Gm16498, Gm4841, Gp2, Gpr141b, Gpr171, Gpr33, Gpr82, Grem2, Guca1a, Gvin-ps6, Gzma, H2-DMb2, H2-Ea, H2-T24,
H2ac4, H60b, Haus2, Havcr1, Hexd, Hhip, Hs6st3, Icos, Ifi202b, Ifi205, Ifi211, Ifi44, Ifi44l, Ifit3b, Igf1, Igh-VX24, Igha, Ighg3, Ighm, Ighv1-26, Ighv1-53, Ighv1-72, Ighv14-2, Igk-V1, Igk-V28,
Igkc, Igkj1, Igkv1-117, Igkv1-135, Igkv10-96, Igkv19-93, Igkv4-55, Igkv4-59, Igkv4-68, Igkv4-80, Igkv5-43, Igkv6-15, Igkv6-20, Igkv6-23, Igkv8-19, Igkv8-30, Igkv9-120, Iglc3, Il12rb2, Il1a, Il1rl1, Il2ra, Il2rb, Il33, Il4i1,
Impdh2, Inpp4b, Irf4, Isg15, Itgae, Itih4, Jchain, Kcnj8, Klhl4, Klk1, Klk13, Klrb1b, Klrb1f, Klri1, Klrk1, Kmo, Krt5, Lacc1, Lgi2, Lin9, LOC100038422, LOC435333, LOC637260, Lrmda, Ltf,
Lum, Ly86, Ly96, Lypd8l, Mboat2, Mcub, Mest, Mettl21e, Mgl2, Mir568, Mmrn1, Mpzl2, Ms4a1, Ms4a7, Muc5ac, Muc5b, Mustn1, Mx2, Myh7, Mzb1, Napb, Ncr1, Nnat, Nppa, Nrcam,
Ocel1, Ociad2, Or4c104, Orm1, Orm2, P2ry10, P2ry14, P4ha3, Pamr1, Pcdhb9, Pdcd4, Pde4d, Phf11a, Phf11c, Pi16, Pianp, Pigr, Pm20d1, Pou2af1, Ppwd1, Prb1b, Prelid2, Prxl2a, Psg18, Ptpn4,
Reg3g, Retn, Rny1, Saa3, Saa4, Scgb3a1, Scimp, Septin3, Serpina1b, Serpinb12, Serpinb9b, Sfrp1, Sfrp2, Siglech, Slamf6, Slc28a3, Slco1a5, Slfn8, Slitrk6, Smpx, Snca, Snord37, Snord53, Snord58b, Spib,
St8sia4, Steap4, Stil, Sv2c, Sycp1, Sycp3, Synb, Tc2n, Tecrl, Tex26, Tff2, Tifab, Timp1, Tlr11, Tmod4, Tnfrsf10b, Tnfrsf17, Tnfrsf21, Tnip3, Trgv4, Trim30d, Tspan6, Uprt, V165-D-J-C mu, Veph1,
Vmn1r201, Vsig1, Vsnl1, Wfdc12, Xcr1, Xlr, Zdhhc2, Zfp317, Zfp459, Zfp791, Zfp868, Zfp975
